Gene set: CPC012 MCF7 24H-BRD-K26818574-10.0
Species: Homo sapiens
Database: Enrichr library LINCS L1000 Chem Pert
Set type: genes differentially expressed after treatment with a drug or compound
Resource: https://clue.io/

Up-regulated or higher (94):
- CYLD (CYLD lysine 63 deubiquitinase)
- ARHGAP28 (Rho GTPase activating protein 28)
- CBFA2T2 (CBFA2/RUNX1 partner transcriptional co-repressor 2)
- CEP76 (centrosomal protein 76)
- COLGALT2 (collagen beta(1-O)galactosyltransferase 2)
- ALMS1 (ALMS1 centrosome and basal body associated protein)
- CACNG5 (calcium voltage-gated channel auxiliary subunit gamma 5)
- NAXD (NAD(P)HX dehydratase)
- ADCY9 (adenylate cyclase 9)
- ARHGAP11A (Rho GTPase activating protein 11A)
- ANXA2P1 (annexin A2 pseudogene 1)
- IQGAP1 (IQ motif containing GTPase activating protein 1)
- CDC20 (cell division cycle 20)
- CCDC106 (coiled-coil domain containing 106)
- BHLHE40 (basic helix-loop-helix family member e40)
- SOX11 (SRY-box transcription factor 11)
- BRD4 (bromodomain containing 4)
- FOXI1 (forkhead box I1)
- CLU (clusterin)
- GSDME (gasdermin E)
- CTAGE11P (CTAGE family member 11, pseudogene)
- DPT (dermatopontin)
- BLCAP (BLCAP apoptosis inducing factor)
- CLPX (caseinolytic mitochondrial matrix peptidase chaperone subunit X)
- NOTCH1 (notch receptor 1)
- CLCN7 (Cl-/H+ antiporter 7)
- CDC40 (cell division cycle 40)
- CA12 (carbonic anhydrase 12)
- CACNG4 (calcium voltage-gated channel auxiliary subunit gamma 4)
- FAIM (Fas apoptotic inhibitory molecule)
- STAT3 (signal transducer and activator of transcription 3)
- PTGES (prostaglandin E synthase)
- DHRS7 (dehydrogenase/reductase 7)
- STIMATE (STIM activating enhancer)
- B4GALT4 (beta-1,4-galactosyltransferase 4)
- ARHGAP22 (Rho GTPase activating protein 22)
- DHRS2 (dehydrogenase/reductase 2)
- PKLR (pyruvate kinase L/R)
- DLGAP4 (DLG associated protein 4)
- BZW1 (basic leucine zipper and W2 domains 1)
- ESR1 (estrogen receptor 1)
- EDA2R (ectodysplasin A2 receptor)
- GHR (growth hormone receptor)
- TBC1D9B (TBC1 domain family member 9B)
- GPATCH1 (G-patch domain containing 1)
- ERAL1 (Era like 12S mitochondrial rRNA chaperone 1)
- GRN (granulin precursor)
- CHRNG (cholinergic receptor nicotinic gamma subunit)
- LHCGR (luteinizing hormone/choriogonadotropin receptor)
- UGGT1 (UDP-glucose glycoprotein glucosyltransferase 1)
- NFIL3 (nuclear factor, interleukin 3 regulated)
- ITGB5 (integrin subunit beta 5)
- SMC1A (structural maintenance of chromosomes 1A)
- NKAPD1 (NKAP domain containing 1)
- GTSE1 (G2 and S-phase expressed 1)
- JPT2 (Jupiter microtubule associated homolog 2)
- CCL18 (C-C motif chemokine ligand 18)
- NR0B2 (nuclear receptor subfamily 0 group B member 2)
- HLA-F-AS1 (HLA-F antisense RNA 1)
- DLEC1 (DLEC1 cilia and flagella associated protein)
- FDFT1 (farnesyl-diphosphate farnesyltransferase 1)
- DSG2 (desmoglein 2)
- KCNJ12 (potassium inwardly rectifying channel subfamily J member 12)
- POLD4 (DNA polymerase delta 4, accessory subunit)
- SYNGR3 (synaptogyrin 3)
- TLCD3A (TLC domain containing 3A)
- CDK16 (cyclin dependent kinase 16)
- AMACR (alpha-methylacyl-CoA racemase)
- NR0B1 (nuclear receptor subfamily 0 group B member 1)
- CRISP1 (cysteine rich secretory protein 1)
- CDC25B (cell division cycle 25B)
- POP4 (POP4 ribonuclease P/MRP subunit)
- AQP1 (aquaporin 1 (Colton blood group))
- CRAT (carnitine O-acetyltransferase)
- ZSCAN18 (zinc finger and SCAN domain containing 18)
- EP400 (E1A binding protein p400)
- DTL (denticleless E3 ubiquitin protein ligase adapter)
- BIRC2 (baculoviral IAP repeat containing 2)
- CCR9 (C-C motif chemokine receptor 9)
- ARHGAP19 (Rho GTPase activating protein 19)
- BATF (basic leucine zipper ATF-like transcription factor)
- NUP133 (nucleoporin 133)
- DEXI (Dexi homolog)
- GMNN (geminin DNA replication inhibitor)
- ARID5B (AT-rich interaction domain 5B)
- EYA2 (EYA transcriptional coactivator and phosphatase 2)
- CCL5 (C-C motif chemokine ligand 5)
- BAX (BCL2 associated X, apoptosis regulator)
- HNF4A (hepatocyte nuclear factor 4 alpha)
- GTF2H2B (general transcription factor IIH subunit 2B (pseudogene))
- PTK2B (protein tyrosine kinase 2 beta)
- ZSCAN2 (zinc finger and SCAN domain containing 2)
- ABL1 (ABL proto-oncogene 1, non-receptor tyrosine kinase)
- PPIL2 (peptidylprolyl isomerase like 2)

Down-regulated or lower (35):
- AAGAB (alpha and gamma adaptin binding protein)
- AMD1 (adenosylmethionine decarboxylase 1)
- APOE (apolipoprotein E)
- ASB4 (ankyrin repeat and SOCS box containing 4)
- ATP6V0E1 (ATPase H+ transporting V0 subunit e1)
- BAD (BCL2 associated agonist of cell death)
- BAIAP3 (BAI1 associated protein 3)
- BEND5 (BEN domain containing 5)
- C6orf62 (chromosome 6 open reading frame 62)
- CDKL5 (cyclin dependent kinase like 5)
- CENPA (centromere protein A)
- CENPN (centromere protein N)
- CEP57 (centrosomal protein 57)
- CETN3 (centrin 3)
- COL4A6 (collagen type IV alpha 6 chain)
- CRB1 (crumbs cell polarity complex component 1)
- DAXX (death domain associated protein)
- GABRP (gamma-aminobutyric acid type A receptor subunit pi)
- GRK3 (G protein-coupled receptor kinase 3)
- HACD3 (3-hydroxyacyl-CoA dehydratase 3)
- LHX1 (LIM homeobox 1)
- NIBAN1 (niban apoptosis regulator 1)
- OXCT1 (3-oxoacid CoA-transferase 1)
- PICALM (phosphatidylinositol binding clathrin assembly protein)
- PIK3R3 (phosphoinositide-3-kinase regulatory subunit 3)
- SNCA (synuclein alpha)
- STAT5B (signal transducer and activator of transcription 5B)
- TCTN3 (tectonic family member 3)
- TGFBR2 (transforming growth factor beta receptor 2)
- UFM1 (ubiquitin fold modifier 1)
- WASF3 (WASP family member 3)
- WASHC3 (WASH complex subunit 3)
- ZC2HC1C (zinc finger C2HC-type containing 1C)
- ZMIZ1 (zinc finger MIZ-type containing 1)
- ZNF451 (zinc finger protein 451)
